9hr fluoxetine hydrochloride
Rattus norvegicus, Enrichr library TG GATES 2020

Set type: genes differentially expressed in rat or human cells and tissues after a compound
Resource: https://toxico.nibiohn.go.jp/english/

Genes (93):
- Abca8 (ATP binding cassette subfamily A member 8)
- Abcb1a (ATP binding cassette subfamily B member 1A)
- Abcc3 (ATP binding cassette subfamily C member 3)
- Acat2 (acetyl-CoA acetyltransferase 2)
- Acly (ATP citrate lyase)
- Acss2 (acyl-CoA synthetase short-chain family member 2)
- Adipor2 (adiponectin receptor 2)
- Afmid (arylformamidase)
- Akap9 (A-kinase anchoring protein 9)
- Akr1c3l1 (aldo-keto reductase family 1 member C3-like 1)
- Aldh1a7 (aldehyde dehydrogenase family 1, subfamily A7)
- Dao (D-amino-acid oxidase)
- Apobec1 (apolipoprotein B mRNA editing enzyme catalytic subunit 1)
- Art2b (ADP-ribosyltransferase 2b)
- Bhlhe41 (basic helix-loop-helix family, member e41)
- Ca2 (carbonic anhydrase 2)
- Cbll1 (Cbl proto-oncogene like 1)
- Cdc50b (cell division cycle 50 P4-ATPase accessory subunit B)
- Cdkl5 (cyclin-dependent kinase-like 5)
- Chka (choline kinase alpha)
- Chmp4c (charged multivesicular body protein 4C)
- Cited2 (Cbp/p300 interacting transactivator with ED-rich tail 2)
- Crem (cAMP responsive element modulator)
- Crybg2 (crystallin beta-gamma domain containing 2)
- Csad (cysteine sulfinic acid decarboxylase)
- Ctla2a (cytotoxic T lymphocyte-associated protein 2 alpha)
- Cux2 (cut-like homeobox 2)
- Cyp2d4 (cytochrome P450, family 2, subfamily d, polypeptide 4)
- Cyp51 (cytochrome P450, family 51)
- Ddx60 (DEXD/H-box helicase 60)
- Dhcr7 (7-dehydrocholesterol reductase)
- Edil3 (EGF like and discoidin domains 3)
- Eif2ak1 (eukaryotic translation initiation factor 2 alpha kinase 1)
- Eif2ak2 (eukaryotic translation initiation factor 2-alpha kinase 2)
- Elovl6 (ELOVL fatty acid elongase 6)
- Extl1 (exostosin-like glycosyltransferase 1)
- Fasn (fatty acid synthase)
- Fbxo33 (F-box protein 33)
- Fdft1 (farnesyl diphosphate farnesyl transferase 1)
- Fdps (farnesyl diphosphate synthase)
- Fmo5 (flavin containing dimethylaniline monoxygenase 5)
- Foxh1 (forkhead box H1)
- Fzd4 (frizzled class receptor 4)
- Gbp2 (guanylate binding protein 2)
- Gck (glucokinase)
- Hmgcr (3-hydroxy-3-methylglutaryl-CoA reductase)
- Hmgcs1 (3-hydroxy-3-methylglutaryl-CoA synthase 1)
- Homer1 (homer scaffold protein 1)
- Hsd17b7 (hydroxysteroid (17-beta) dehydrogenase 7)
- Idi1 (isopentenyl-diphosphate delta isomerase 1)
- Ints6 (integrator complex subunit 6)
- Irf9 (interferon regulatory factor 9)
- Lepr (leptin receptor)
- Mpeg1 (macrophage expressed 1)
- Msmo1 (methylsterol monooxygenase 1)
- Mvd (mevalonate diphosphate decarboxylase)
- Mvk (mevalonate kinase)
- Nqo1 (NAD(P)H quinone dehydrogenase 1)
- Nsdhl (NAD(P) dependent 3-beta-hydroxysteroid dehydrogenase NSDHL)
- Pabpc1l2a (poly(A) binding protein, cytoplasmic 1-like 2A)
- Pcdh18 (protocadherin 18)
- Pcsk9 (proprotein convertase subtilisin/kexin type 9)
- Pde4b (phosphodiesterase 4B)
- Pira2 (paired-Ig-like receptor A2)
- Pmepa1 (prostate transmembrane protein, androgen induced 1)
- Pnpla3 (patatin like domain 3, 1-acylglycerol-3-phosphate O-acyltransferase)
- Ppm1k (protein phosphatase, Mg2+/Mn2+ dependent, 1K)
- Prkag2 (protein kinase AMP-activated non-catalytic subunit gamma 2)
- Prlr (prolactin receptor)
- Rasd2 (RASD family, member 2)
- Rasgef1b (RasGEF domain family, member 1B)
- Rnft1 (ring finger protein, transmembrane 1)
- RT1-CE5 (RT1 class I, locus CE5)
- Sgk1 (serum/glucocorticoid regulated kinase 1)
- Simc1 (SUMO-interacting motifs containing 1)
- Slc1a3 (solute carrier family 1 member 3)
- Slc22a30 (solute carrier family 22 member 30)
- Slc2a1 (solute carrier family 2 member 1)
- Slfn3 (schlafen 3)
- Smim22 (small integral membrane protein 22)
- Sphk2 (sphingosine kinase 2)
- Sppl2a (signal peptide peptidase-like 2A)
- Sqle (squalene epoxidase)
- Srd5a1 (steroid 5 alpha-reductase 1)
- Stat1 (signal transducer and activator of transcription 1)
- Synj1 (synaptojanin 1)
- Tenm2 (teneurin transmembrane protein 2)
- Tnfaip2 (TNF alpha induced protein 2)
- Trim24 (tripartite motif-containing 24)
- Tsc22d3 (TSC22 domain family, member 3)
- Yeats4 (YEATS domain containing 4)
- Zfp367 (zinc finger protein 367)
- Zfp593 (zinc finger protein 593)
